Organism: Homo sapiens
Source: Harmonizome dataset CMAP Signatures of Differentially Expressed Genes for Small Molecules
Set type: small molecule perturbation
Association: gene-small molecule associations by differential expression of gene following small molecule perturbation
Measurement: gene expression by microarray

Increased expression (100):
ADAP1, ALDH3A2, ARFGEF2, ARRB1, ATF6B, BMP8B, BTN2A1, CA12, CCDC106, CCS, CD59, CHPF, CLCN4, CMAHP, CREM, CYLD, DCTN1, DEAF1, DERL2, DGAT1, DNAJB5, DNAL4, ELMO3, ENC1, ESR2,
F12, FOXO4, GABRR2, GIT1, GOLGA2, HCFC1R1, HEMK2, HMGA2, HNRNPM, HNRNPUL2, IGLL3P, KDM7A, KLHL22, KRIT1, L2HGDH, LSM4, MACO1, MAGOHB, MARK4, MDM2, METTL5, MRTFA, MTAP, MTHFSD, NFKBIB,
NFKBIL1, NR1H2, NUCKS1, PACS2, PAFAH2, PAOX, PAPOLG, PAQR3, PIDD1, PLSCR3, POFUT1, POLL, POMGNT1, PPDPF, PRSS53, RAP1GAP, RBM19, RBM4, RHOT2, RNASEL, RPL5, RPS2, RUNX1, RUSF1, SLC15A3,
SLC25A17, SLC38A7, SLC48A1, SNAPC3, SOX12, SRD5A1, ST3GAL6, STARD3, SUGP1, SULT1A1, TCN1, TIMM50, TJAP1, TMEM63A, TNK2, TNKS, TRIM5, TSPYL2, TYMP, UGCG, YTHDC1, ZBTB3, ZFTRAF1, ZNF551, ZNF609

Decreased expression (100):
A1CF ACVR2A ACVR2B APH1B AVPI1 BRMS1 C22orf46P CCNT1 CD3D CD82 CENPB CENPT CHML CHST11 CIAO3 CIDEC CLCF1 CLEC16A DECR2 DNAJB2 DYNLT1 ECI2 EGR2 ENTPD7 EXD2
FKBP9 FLCN FMO4 GALNS GPATCH3 GPR183 GPR85 GSTZ1 GTF2IRD1 HCAR3 HOOK2 IFIT3 KCNMB1 KIF13B KLHL26 LILRA6 LILRB4 LIN7A LPAR4 LRFN4 LY6E MAP3K2 MDM4 MICOS10P1 MINDY1
MMACHC MRM1 MYBL1 MYL5 MYO5C N4BP2L2-IT2 NFE2 NLRX1 NME3 NPM3 PAFAH1B2 PLCB3 POLH PRAF2 PTCD1 RAC3 RELB RNF122 RNF126P1 RNPEPL1 RPL23AP32 RRS1 RSF1 S1PR4 SESN1
SH2D3C SHPK SLC12A6 SLC27A5 SLC2A9 SLC39A7 SNHG20 SPATA20 STK16 TAOK1 TCTN2 TRAF1 TRIM36 TRIM9 TRPV2 TTBK2 TWIST1 XKR8 ZNF137P ZNF253 ZNF282 ZNF536 ZNF574 ZNF747 ZNF85

Gene list: heptaminol-1866
